Set: Rna-Binding Hur Adipogenesis Ribo-Seq Rna-Seq Matched GSE124279 1
Species: Mus musculus
Database: Enrichr library RNAseq Automatic GEO Signatures Mouse
Study: GSE124279
Set type: genes differentially expressed between conditions of a GEO RNA-seq study

Up-regulated or higher (250):
Eif4ebp3, Clic4, Cldn15, Neu1, Ddit4, Skil, Gjc1, Vsig2, Serpina3i, Nfkbia, Abhd2, Sik1, Mlxip, Zfp949, Nfkbiz, Adcyap1r1, Per2, Trpv4, Adrb2, Cytip, Tmem265, Ccl6, Stk17b, B4galt1, Vegfa,
Sdk2, Csrnp1, Slc39a14, Grhl1, Myzap, Ltbp2, C5ar1, Trim24, Saa3, Cdkn1a, Slc10a6, Slfn2, Garre1, Rhob, Aldh1a3, Arxes1, Mbd1, Dclre1b, Mast4, Dusp18, Cebpd, Gm15280, Mtmr12, Srrm1, Rgs2,
Abl2, Arxes2, Ston1, Osbpl11, S100a9, Apold1, Tlr13, Ldb3, Per1, Nr4a3, Steap2, Cd300a, Vmn1r-ps128, Ms4a4a, Ms4a6c, Hmgcs2, Ccn1, Irak2, Oasl2, Stk38, Gramd1b, Zfp809, Zyg11a, Gcnt2, Resf1,
Adamts9, Sra1, Lnx1, Adamts1, Sesn2, Chdh, Ppp1r13l, Mcf2l, Nktr, Id1, Mapk6, Acsl1, Mt2, Ppp1r3c, Alas1, Picalm, Ms4a6b, Slc38a2, Serpina3b, Clec4e, Eif4a2, Tsc22d3, Slc5a6, Spaar, Cttnbp2nl,
Dok7, 4930523C07Rik, Mat2a, Glp2r, Adipor2, Arid5b, Fkbp5, Ucp2, Rab15, Ercc1, Prmt2ip, Zfp36, Il1r1, Wee1, Map3k6, Ms4a6d, Hif3a, Vmp1, Cyp2d22, Sgms1, Plcl1, Gabre, Lrrc8c, Aff1, Fblim1,
Dcun1d3, Jade2, AI607873, St3gal1, Nt5e, Adap2, Adamtsl2, Tmem45b, Oas2, Adamts4, Irf4, Enc1, Pla2g7, Lilrb4b, Anxa3, Pdk4, Rnf169, Chl1, Mgat4a, Sgk1, Maff, Kcne4, Gm9978, Snrk, Ifi27l2a,
Il15ra, Ptger2, Fmo4, Fam117b, Socs2, Ccnj, Vwa3a, Sec61a2, Chst15, Chka, Slc6a6, Prps1, Arrdc3, Klf4, Tm6sf1, Mylk, Arrdc2, Itga3, Serpine1, Gm19065, Plxna2, Filip1l, Slc25a25, Fnbp4, Mt1,
Sh2b2, Net1, Lpin1, Fam13a, Cep85, Ctla2b, Timp3, Bcl2l1, Nr4a1, Rbp7, Errfi1, 9330159F19Rik, Fam107a, Atf3, Tinagl1, Usp54, Chac1, Fgfr3, Slc43a3, Ctcfl, Lrig3, Ccn2, Zfp972, Tbc1d14, Postn,
Pck1, Gda, Etfbkmt, Fcgr2b, Mitf, Slc35e4, RP24-560O24.2, Serpina3k, Tcim, Lipg, Sdc4, Mnmip1, Gvin2, Zc3h7a, Fmo2, Sox11, Snx10, Mycl, Dusp8, Pdk2, Sox17, P2ry2, Dusp1, Niban2, Col6a5,
Tmcc3, Grem2, Acacb, Tbx3, Rnf144b, Zfp970, Lrrc8a, Hipk1, Trp53inp1, C6, Acer2, Tob2, Cyp4f17, Slc9a6, Pawr, Mapk1ip1, Helz2, Ranbp9, Vdr, Trit1, Mmp12, Trpv2, Ccl9, Depp1, Ca4

Down-regulated or lower (250):
Abcb9, Abhd17a, Acaca, Acly, Acss2, Adamts5, Adap1, Agpat2, AI464131, Akt1s1, Aldh1a7, Aldoa, Amy1, Angptl8, Ank, Aplnr, Asb12, Atp1a3, Atp5f1e, Atp6-ps, Atp6v0e2, Atp9a, Axin2, Bahcc1, Bbc3,
Bche, Bcl6, Bhlhe41, Bmp3, Bmyc, Cavin3, Cbx4, Ccnd2, Ccng1, Cd274, Cd59a, Cdc42ep1, Cdkn2c, Cdo1, Cdsn, Chpt1, Chst12, Clybl, Col15a1, Comt, Coq7, Cox5b, Cox8b, Cryab, Cuta,
Cxxc5, Cyb5b, Cyp2u1, Cyp4v3, D930048N14Rik, Dbp, Ddr1, Dgat2, Dhcr24, Dhcr7, Dhrs7, Dhx32, Dipk1b, Dipk2a, Dlst, Dmpk, Dmrt2, Gpt, Dtx4, Dusp10, Dusp4, Dusp7, Echdc3, Efs, Egln1,
Lbp, Eid2, Elovl6, Emc10, Enpep, Exoc8, Fads3, Fam241a, Fasn, Fdps, Flot1, Fzd7, Gadd45a, Gale, Gamt, Gas6, Gbe1, Ginm1, Glcci1, Gm15801, Gm8783, Gnptab, Gpc1, Gpd2, Gpx4,
Grb14, Gsta3, Gypc, H1f0, H1f10, H1f2, H2-Q10, Hephl1, Hfe, Hhex, Hic1, Hmgn2, Hoxc5, Hspa12a, Hspd1-ps4, Idi1, Ifi27, Igfals, Igfbp5, Il16, Inhbb, Insig1, Irs3, Itgb5, Kank2,
Kcnb1, Kcnj14, Klhl5, Kmt5a, Laptm4b, Lmo4, Lpar6, Lrrc24, Lrrc39, Lss, Map6, Mapk8ip1, Marcks, Matn2, Mcur1, Megf9, Metrn, Mid1ip1, Mmab, Mmd, Mmp11, Morc4, Mpc1, Mpc2, Mpv17l2,
Mrps6, Mtln, Myl1, Nabp1, Nat8l, Ndn, Ndufb7, Nfic, Nol3, Npr3, Nr1d1, Nuak1, Nudt4, Olfm1, Orm1, Paqr7, Paqr9, Pcca, Pcdh18, Pdha1, Pdhb, Pgd, Phgdh, Phlda3, Plbd1,
Plcd1, Plekhh3, Plin3, Plxnd1, Pmm1, Pnpla3, Rbp4, Ppp1r14b, Ppp1r1a, Ppp1r3b, Prr12, Prxl2b, Ptch1, Ptger3, Ptges, Ptgir, Ptgr2, Pth1r, Pwwp3a, Pxmp2, Pygl, Rab3d, Rab3il1, Reep5, Rex1bd,
Rhbdl3, Rhoq, RP23-220F20.2, Sbk1, Scd1, Scd2, Sco2, Selenbp1, Serpinh1, Slc22a4, Slc25a1, Slc25a10, Slc25a11, Slc25a35, Slc25a39, Slc5a3, Snhg11, Sorl1, Sox4, Svip, Me1, Tcf3, Tecr, Tenm4, Thrsp,
Timm13, Tkt, Tlcd1, Tlcd2, Tle5, Tmem205, Tmem50b, Tmem79, Tnk2, Tnpo2, Tpi1, Trabd2b, Tril, Trim16, Trim8, Tuba1a, Ubc, Unc119, Unc5a, Vegfb, Vim, Wscd2, Zfp395, Zfp467, Zfta
